# GSE77108 5 V 2 SAHA HUMAN

Organism: Homo sapiens
Source: Enrichr library RummaGEO DrugPerturbations 2025
Set type: genes differentially expressed after treatment with a drug or compound
Resource: https://rummageo.com/

Up-regulated or higher (874):
KCNJ4, AOX1, MAD2L1BP, ULBP3, SERP1, LGALS3BP, OSER1, PIP4P1, PLIN2, IL7R, PTGES3, MYT1, HSP90AB1, KDM5C, PRRT1B, LPIN2, FXR1, CPEB3, TSPYL2, GADD45A, RPL23, POLG2, SCAF4, UBR2, PHKG1,
SCML1, ZNF101, ANXA1, PPP2CB, BTG2, FASN, CEBPB, MLF1, RNF44, ANXA5, XBP1, RNF150, EVPLL, RRN3, TNFSF9, ZFAND5, RND3, AHSA1, FAM209B, RBM38, PLXNC1, NCR3LG1, SACK1G, ZNF622, STX3,
SOWAHD, NAB2, ZBTB43, CCDC59, ZSCAN10, CPNE6, CCDC117, SARAF, FKBP4, GPCPD1, RNF17, RASD2, LYVE1, GCNT4, YTHDC1, TBX3, CCT6A, KLK6, PER3, DAGLB, SAP18, NAV3, NSG1, MAT1A, ACBD3,
DNAJA2, PITHD1, VCAN, PSMD14, PAPPA2, PARD6G, LOC102724428, DVL2, HSPA9, RPS13, SLC38A1, FBN2, POM121, CHAC1, SNX3, LATS2, OSBP, ATF7IP2, USP38, PSMC2, HOXA1, HSPB1, BAHD1, ERN1, HSPB8,
ZFPM1, IL33R, SLC25A34, TPT1, ICAM1, WASHC2A, CEBPA, ABHD4, ID2, FAM177B, GFPT1, SERPIND1, LGR5, CRABP1, CSRP2, TSHZ1, RIPOR1, BEX2, ECM1, THOC6, RHPN2, PRDM4, PPP3R1, TNFRSF10D, PELI3,
FZD5, SNED1, ILDR2, PRNP, EN2, CDKN2A, ALAS1, NFIL3, PYROXD1, NR4A2, SELENOW, POM121C, DCAF4L1, RNF185, PXDNL, ATP2B3, ABT1, CD22, TPD52L2, EEIG1, VSTM1, DEDD2, GUCA1B, SSH1, COXFA4L2,
SNIP1, SNRPB2, SPNS1, RPS4X, CBLL1, KCTD10, PSPN, ZNF761, MIER3, ATG14, ID4, CTSL, UNC119, VPS37A, EGR1, NOAZFP, PRELP, IGFBP6, ADGRF4, ATP6V1H, PSMB1, TXNIP, RBBP6, OTP, TENT5A,
SOD1, ALDH1A2, GCC1, UNC5B, ZNF350, SLBP, PDHX, NOCT, RASL11A, LRIF1, TADA2B, FBXO30, GTF3C3, OMD, PDE10A, MAPRE1, CPEB1, HSP90AA1, LTBP1, IRS2, HERPUD1, ABCC3, TNFRSF10B, SOX8, GJA8,
PTGS2, CDPF1, DUSP14, TSPEAR, COL7A1, PARP12, VEGFA, SLC36A1, DQX1, DACT1, ZBTB34, SELENOK, KLHL21, ULBP2, LMO7, DNAJA4, RELT, WHRN, S100A14, MRNIP, SRMS, CNNM4, BRIP1, GATA5, PPP1R15A,
PHYH, HEY1, GABRE, PPID, RORB, TRIM4, ELL, ZIC2, ADM, PAPSS2, SPMIP1, ABL2, PPP1R10, E2F7, SUMF1, KCP, OR6B3, PAPOLA, SGK1, PLD6, TBC1D3I, CLCN2, ZNF483, BCL6, ZNF791,
TMEM156, DUSP15, RIOK2, GOLGA6B, NUDC, ETS2, OTUD3, SLC16A12, RPL5, FAM149A, MYCT1, HES6, MCOLN1, GATA2, RAB31, SERTAD2, ATP6V0E1, COG3, SERPINB8, DUSP12, FAM222A, TSGA10IP, SERPINE2, TPRG1L, MAOA,
TCEAL9, TMEM87A, LAMA5, DPYSL4, ZNF44, LAPTM5, SIRT6, GTF2H1, PCARE, ZNF432, ZNF274, CPNE7, NUDT9, SBDS, SLC16A14, TNFRSF12A, TMPRSS9, TBPL1, COL6A1, CLU, OTOGL, MXD1, CCBE1, ASTL, MGAM,
CPEB4, CCNK, MUC12, KLF4, AAR2, ABI3BP, CHMP1B, TRPM1, TRA2A, GTF2B, SETD1B, BRD4, GJA3, MTRF1, SUPT6H, H3-3B, C11orf96, SLC19A2, GCLM, ZNF200, MROH6, NKAPL, SPTY2D1, TMTC1, UPP1,
NAV2, ZNF473, FUT3, TYW3, NAAA, MAST3, GPRASP1, DNHD1, RBSN, GNAL, DRAXIN, TMPRSS4, CRELD1, HIKESHI, UBR4, CDKN2B, CLCF1, NPC1, MORF4L2, SALL3, LGALS8, PLAGL1, OSGIN2, MTCH1, ZNF627,
LY6G6C, KDM2A, ZAN, KIF1B, BUD31, IL17RA, FAM53C, TRA2B, HIVEP2, MYO5B, FER1L6, RBM22, NXT2, LAMB3, SLC16A6, MAFF, TXLNG, ATP6V0B, NR4A1, RBM24, GRTP1, ARRDC4, TXNL1, BNC1, FOSB,
TAGLN3, PROX1, MEST, OSGIN1, DUSP2, CD300LB, FBRS, ZNF721, GADD45B, CACYBP, GLTP, PSMD1, ST13, ZFX, PTPN3, SLC43A2, TPRX1, GHITM, RIPPLY1, FCGR2A, SMIM29, UTP25, TSC22D1, NDUFA2, PTAFR,
ABRAXAS2, NHLH1, THBS2, ZNF804A, UGT3A1, IGFBP3, SESN2, NDEL1, FBXO33, CDKN2D, FBXL14, SLIT3, NUDT16, CDHR1, BAG3, CDC37L1, OLFM1, ARCN1, HCFC1R1, KHDRBS3, GPR68, COL4A6, ELOA2, UBFD1, VPS37D,
VTA1, ACTRT3, RAMAC, GDF15, NDN, TCP1, EIF1AD, ZFAND2A, HSP90B1, TAX1BP1, RAB21, RAI2, TNPO3, ZSCAN20, KLHL25, ALOX12B, ZNF211, NPTX2, NBPF14, MAP1LC3B, CXCL8, PERCC1, TMBIM6, INSIG1, RSRP1,
CCDC93, ASB2, CFH, ZBTB2, MED31, DIP2B, ACVR1, DYRK1A, ISX, TXN2, WFIKKN2, RASD1, SLU7, DNAJB6, GSN, SLC3A2, EMC3, FBXW10B, SRP19, CACFD1, ANXA10, ELAPOR1, MMP28, SLC25A21, USP30,
ERRFI1, SPX, CALB2, MGST1, ZNF79, C4A, MICB, C1D, DERL3, SPART, ASNS, SDCBP, SPHK1, PLA2G12B, ABCA2, ZNF558, CLDN14, IGF2, CYP26B1, COPS8, ZNF800, BAMBI, WNT1, RSRC2, EPHA8,
ZNF823, ZNF778, MAP2K3, CSRNP1, HMCN2, ITGB4, C5AR1, KDM6A, FOXE1, FAM229A, HSD17B4, ARSH, FNDC1, NRIP3, SPOCK1, CHRNA4, MBOAT7, DOC2B, SURF4, KLF5, GFPT2, SPATA2, PFDN2, HDAC9, SAMD11,
PMEPA1, JUN, RIOK3, ZNF503, GABPB2, PRRC1, AKAP17A, PDE1C, FN1, CASS4, EIF2S2, ITM2A, KLHL15, ATP6V1B2, NR4A3, BLOC1S2, ATP6V0C, HSH2D, DDN, MFSD1, KDM7A, ZC3H11A, BANP, HSPA4, AZIN1,
AMH, PGBD5, PHF24, ZCCHC14, YRDC, ZNF557, TOB1, GLUL, HSPH1, CALY, RADIL, DDX3X, TLCD2, PCF11, PLRG1, ARHGAP9, SEC24A, SUSD2, HEXIM1, FMR1, KDM3A, CHMP5, BRD2, MAPRE2, DAZL,
ARMCX1, PROM2, AOC3, SMAD7, NECAB2, ARC, IL1R1, TLX1, FICD, ATF3, HMGB2, NLRP9, FCF1, TLL2, XPO1, CIRSR, CXCL3, PLCD1, TPPP, SLC6A8, RBM14-RBM4, EGR3, PURA, RHBDD2, BTK,
ITGA7, HSPE1, GPAT3, HCCS, SAMD4B, OTUD7B, MANF, SLC25A17, CSRNP2, TSC22D3, CITED2, ADRA2B, ZNF697, SP2, SLC31A2, TRIM26, SEC24D, GARS1, RRAGC, BRF2, ENTPD7, MIMS1, CHORDC1, C3orf52, ANKRD10,
ADAMTSL4, COLEC11, PSMD7, HTRA3, SQSTM1, ALDH1A3, BCL11B, SELENOS, HECW2, RGS2, WNT6, FBXO10, NFKBIZ, ZNF185, STK40, GAST, CFAP70, RBP7, SMG8, PSMC1, CBLN1, ARRDC3, COL4A5, SHISAL1, SLC44A2,
KDSR, LONP1, EPDR1, ZNF442, MBD6, APP, PPP1R3C, ULBP1, GMNN, RCAN1, DNTTIP2, SPATS2L, HSPA5, LY6K, DDIT3, WDR37, ERAP2, SIPA1L2, CCDC77, EIF5, SERPINH1, GDNF, ATP6V0D1, RLF, ZNF28,
TENT5C, CD9, CDYL2, PPY, RAB7A, RPN1, PER2, NHERF1, UBQLN1, SLC7A5, CCT4, CETP, AADAC, DYRK3, POLR2A, ERICH3, FOS, MAFB, ZNF490, NIPA1, ABLIM3, ZNF841, KBTBD8, KLF10, RHEB,
CASP4, LRRC8E, FBXO47, PPP2CA, CPAMD8, MGAM2, SON, SUGT1, C4orf54, ADAMTS1, POLR2H, CFP, UBOX5, TNK1, DUSP10, GZF1, SRGN, CRYAB, SRXN1, VCPIP1, ARL4D, ZNF596, HSPA4L, RDH10, PTHLH,
PSAT1, PLAGL2, STIP1, FOSL1, GPR157, UBE2Q1, HLX, SLC6A3, DUSP5, MRPL44, CNTN3, SPINDOC, SERTAD1, SIAH2, MED26, TAF7, FZD1, HSPA2, ZNF701, MAFG, PLVAP, OTUD1, HMOX1, CWC25, TLX2,
EPC1, MPC1L, TMEM129, DNAJB1, JMJD6, LCK, IL18RAP, HSPA8, AKR1B1, GATA3, FCGR2C, CREBBP, ATP6V1C1, PGM3, HSPD1, RSL24D1, IER5, KAT5, TBP, IFITM10, PTP4A1, ANKRD37, MYLIP, CADM3, SOST,
MSX1, MOAP1, IGFBP1, CCDC127, HLA-G, DYNLL1, INTS12, MIDN, ATP6V1G1, SYF2, IL6R, MYOM3, GMEB1, UBB, MRPL18, UFD1, PLEKHB2, KDM6B, CHST3, MELTF, TAFA4, TNFSF14, WDR81, SLC8A2, RYBP,
TRIB3, NXF1, TSC1, EAF1, GNS, YWHAG, ZNF844, GCGR, GNPDA1, TNN, HAUS2, TFAP2A, MKNK2, LTA, TMEM31, ZNF433, ATP6V1D, TIMP1, SEZ6L, CPA4, ACD, RNMT, NOTCH2, MYCL, CYLD,
SNAP23, TACC3, CCT8, DUSP8, OPALIN, IQCN, PROK2, ANTXR1, EIF1, SMAD9, AP5Z1, FRS2, TRIB1, ETV3, PTGDS, SNX8, FLCN, RPS14, CXCR1, EIF4A3, RBM23, LMTK2, BTG3, WBP2, ANO1,
VASN, PCDHA4, CD59, HYDIN, FCAMR, ELF4, GPN2, NDRG1, AQP7B, TVP23B, ATP6V1E1, C1orf52, HSPE1-MOB4, INSYN2A, GADD45G, DNAJA1, WHAMM, DAZAP2, RAD54L2, TCN2, UBC, TMEM39A, RHOU, KCTD21

Down-regulated or lower (1255):
A4GALT ABCA1 ABCC1 ABCC10 ABCE1 ABCG1 ABLIM1 ACACA ACE ACSS1 ACTL6A ACVRL1 ADA2 ADAM19 ADAMTS18 ADAMTS4 ADAMTS6 ADAR ADARB1 ADCY4 ADGRA3 ADGRF5 ADORA2A AFAP1 AFAP1L1
AGAP1 AGAP9 AGO1 AGPAT4 AGPAT5 AIF1L AJUBA AKAP1 AKAP13 AKR1C2 ALDH1A1 ALDH1B1 ALDH6A1 ALDH7A1 ALPK1 ALPK3 ALS2CL AMIGO2 ANAPC1 ANAPC4 ANAPC7 ANGEL1 ANKFY1 ANKMY1 ANKRD1
ANKRD28 ANKRD50 ANKRD55 ANKS1A ANP32A AP1G2 AP2B1 AP3M1 AP3M2 AP4M1 APBA1 APBB2 APEX1 APEX2 APLN APOBEC3G APOL3 ARAP3 AREG AREL1 ARF3 ARFGEF1 ARGLU1 ARHGAP18 ARHGAP22
ARHGAP23 ARHGAP24 ARHGAP25 ARHGAP29 ARHGAP35 ARHGAP9 ARHGEF11 ARHGEF15 ARHGEF17 ARHGEF28 ARHGEF3 ARHGEF37 ARHGEF40 ARHGEF7 ARID1B ARL10 ARL4A ARMC9 ARMCX2 ARRB1 ARSJ ART4 ARVCF ASH2L ASPHD2
ASS1 ATAD5 ATF7 ATG7 ATIC ATP2B4 ATP8A1 ATP8B1 ATP8B2 ATPAF1 ATXN1 ATXN7L3B AURKA B3GALNT1 B3GALT4 B3GALT6 BACE2 BAZ1A BAZ2B BCL6B BCR BDNF BLCAP BLTP2 BLTP3A
BMP4 BMP6 BMX BNC2 BPGM BRCC3 BRD3 BRD3OS BRF1 BTBD19 BTN3A1 BTN3A2 BTN3A3 BUB1 BUB1B BZW2 C14orf119 C14orf132 C1orf198 C1orf216 C1orf54 C1QTNF6 C2CD3 C6orf89 CABIN1
CABLES1 CACNB3 CALCRL CALHM2 CAMK2G CAND1 CAPRIN2 CARD6 CASP10 CASP2 CAVIN2 CBX1 CBX2 CC2D1B CCDC144A CCDC71 CCDC71L CCDC80 CCDC88C CCDC9B CCL2 CCN2 CCNA1 CCNB1 CCND1
CCND2 CCNJL CCNY CCNYL1 CD109 CD34 CD93 CDC42BPA CDC42EP3 CDC42SE2 CDCA2 CDCA7 CDCA8 CDH5 CDK10 CDK13 CDK2 CDK2AP1 CENPB CENPF CENPU CEP164 CEP192 CEP57 CEP63
CEP89 CERK CFAP54 CFLAR CGNL1 CHAF1A CHAMP1 CHMP6 CHST14 CHST15 CHST2 CHSY1 CIP2A CKAP5 CLASP1 CLDN5 CLEC14A CLEC16A CLSPN CLSTN3 CLUH CMTM3 CNDP2 CNKSR3 CNOT12
CNTLN CNTNAP1 CNTNAP3 COA1 COG5 COL12A1 COL1A2 COLEC12 COLGALT1 COQ9 CPNE5 CPSF2 CPT1C CRACD CREB3L2 CRIM1 CRK CRLS1 CRMP1 CROCC CRTAC1 CRYBG1 CSMD1 CSNK1G2 CSTF2T
CTBP2 CTCF CTDSP1 CTDSPL CTHRC1 CTIF CTNNB1 CTNND1 CTPS1 CTPS2 CTSC CTTNBP2NL CUBN CUEDC1 CUL9 CXCL1 CXCL12 CXCR4 CYP27A1 CYTL1 CYYR1 DAB2 DAPK1 DARS2 DCAF12L1
DCAF12L2 DCAF16 DCBLD1 DCHS1 DDIT4 DDX11 DDX17 DDX3Y DDX42 DDX46 DENND11 DENND3 DEPP1 DERA DFFA DGCR2 DGLUCY DHDDS DHX32 DHX40 DHX57 DIAPH1 DIPK1B DIS3L DKC1
DKK1 DLC1 DNAAF10 DNAAF9 DNAJC9 DNMBP DNMT1 DNMT3A DOCK1 DOCK9 DOLK DOP1A DPEP3 DPF3 DPH5 DPYD DPYSL2 DPYSL3 DTL DYNC1I2 DYSF EARS2 ECD EDN1 EEF2K
EEF2KMT EFCAB14 EFNA1 EFNA4 EFNB2 EGFL7 EHD3 EHD4 EHHADH EHMT1 EID1 EIF2AK4 EIF4G3 ELMO1 EMCN EMG1 EMILIN1 EML1 EMP1 ENC1 EPB41 EPB41L1 EPB41L4A EPHA4 EPHB2
EPHB4 EPN2 ERC1 ERCC6 ERG ERLEC1 ETV6 EVA1A EVA1C EXD2 EXO1 EXOC4 EXOC6 EXOC6B EXOG EXOSC2 EXOSC6 EXOSC9 EXT1 EXTL3 F2R FAAP100 FABP5 FAM111A FAM111B
FAM120B FAM124B FAM168A FAM171A1 FAM193A FAM43A FAM89A FANCC FANCD2 FANCG FANCI FASTKD2 FBXL2 FBXL5 FBXO21 FBXW2 FCHSD2 FGD5 FGF5 FILIP1L FIRRM FJX1 FKBP15 FLII FLNB
FLRT2 FLT1 FMNL3 FNBP1L FOCAD FOSL2 FOXC2 FOXO1 FOXP1 FOXRED1 FRMD4A FRMD4B FRMD5 FRYL FST FTO FYN FZD4 GAB3 GABBR1 GALNT1 GANC GART GASK1B GBGT1
GBP1 GBP2 GCA GCNT1 GDF11 GDF6 GDF7 GDPD5 GEMIN5 GEN1 GFM1 GFOD1 GFOD2 GFRA1 GIMAP1 GIMAP2 GIMAP4 GIMAP6 GIMAP7 GIMAP8 GINS1 GIT2 GJA1 GJA4 GJA5
GLCE GLG1 GLT8D1 GMDS GNA14 GNG11 GNL3L GNPTAB GOLGA8B GPBP1L1 GPHN GPR161 GPR162 GPR37 GPRC5B GRAMD1A GRAMD4 GRAP GRB10 GRB2 GRIK5 GRK5 GRWD1 GSDME GSPT2
GSTM1 GTF2F2 GTF2I GTF3C1 GTPBP3 GTSE1 GULP1 GYPC H1-0 H6PD HAPLN3 HAUS1 HDGFL3 HEATR3 HERC1 HERC2 HHEX HHIP HID1 HIF1A HILPDA HIP1 HJURP HLA-B HMGB3
HNRNPD HNRNPR HOMEZ HSPA12B HTR1B IARS2 IDH2 IER3 IFI44 IFIH1 IGFBP2 IKBKB IKBKE INAFM2 INKA1 INKA2 INO80C INPP4A INPP5D INPP5F INSIG2 INTS13 IPO11 IPO9 IRF2BP2
IRF6 IRGQ ITGA6 ITGB3 ITGBL1 ITPKB ITPR3 ITPRIPL2 IVD IWS1 JAG2 JARID2 JCAD JMJD4 JRK JUP KANK1 KANSL1 KAT14 KATNIP KCNK6 KCTD12 KDELR2 KDM1A KDM3B
KDM5D KDR KIAA1549L KIAA1671 KIF11 KIF18A KIF18B KIF20A KIF22 KIF23 KIF2A KIF7 KIFC1 KIRREL1 KLF12 KLF13 KLF7 KLHDC2 KLHL6 KLHL9 KNOP1 KNTC1 KPNA2 KPNB1 KRTAP11-1
KSR1 L3HYPDH LAMA4 LAMB1 LAP3 LARS2 LDAH LDB2 LETM1 LFNG LIPG LIX1L LMNB1 LMO2 LPAR6 LPCAT2 LRIG1 LRIG3 LRP5 LRP8 LRRC70 LRRC8C LRRC8D LRRK1 LSM2
LTA4H LUZP1 LXN LYL1 LYPD1 MAD1L1 MAD2L1 MAGEH1 MAGI3 MALL MAMDC2 MAML2 MAML3 MANSC1 MAP2K5 MAP2K6 MAP3K4 MAP3K5 MAP4K4 MAPK14 MAPRE2 MARCHF4 MARCHF9 MARCKS MARCKSL1
MARVELD1 MAST4 MAT2A MAVS MB21D2 MCC MCCC2 MCL1 MCM10 MCM3 MCM4 MCM5 MCM6 MCM7 MCM8 MCTP1 MCUB MDN1 MECOM MED14 MED22 MEDAG MEF2C MEIS1 MESD
METAP1 METTL3 MEX3A MGAT5 MGP MICAL1 MICAL2 MIDEAS MINDY4 MIS18BP1 MKI67 MLLT1 MLLT11 MLXIP MMAB MMP1 MMP15 MMP2 MN1 MOCOS MOV10L1 MPRIP MRE11 MRPS16 MRPS27
MRTFB MSH6 MTCL1 MTMR11 MTOR MTR MTSS1 MTUS1 MUS81 MYC MYCBP2 MYH10 MYLK MYO10 MYO1B MYO1D MYO1E MYO5C N4BP3 NAA15 NACAD NANOS3 NAV1 NBAS NCAPD2
NCAPG NCAPH NCK1 NCK2 NCOA6 NCOR1 NDC1 NDE1 NDST1 NDUFS1 NEMP2 NES NEU3 NF2 NFATC4 NFIB NFIX NHSL1 NHSL2 NIF3L1 NISCH NLK NLN NLRC5 NLRP1
NMT2 NNMT NNT NOA1 NOD1 NOL4L NOMO3 NOTCH4 NOVA2 NPAT NPM1 NR5A2 NRARP NREP NRG1 NRP1 NRP2 NSD2 NSD3 NTN4 NTPCR NUAK1 NUDT18 NUDT4 NUF2
NUMA1 NUP205 NUP37 NUP85 NUP93 NXN NXPE3 NXPH3 NYNRIN OAS3 ODF2L OGDH ORAI2 OSBPL10 OSBPL9 OSTF1 P2RX7 PACSIN3 PAGR1 PAICS PALD1 PALM2AKAP2 PALMD PAPSS1 PAQR4
PAQR8 PARP1 PARP4 PARP9 PATZ1 PAX9 PBX1 PBX2 PCDH12 PCMTD2 PCNA PCNX1 PDCD11 PDCD1LG2 PDE12 PDE3A PDE4B PDE7A PDGFB PDHB PEAK1 PECAM1 PEG10 PEX11B PEX2
PGGHG PGPEP1 PHETA2 PHGDH PHLDB1 PHLDB2 PHTF1 PIK3C2B PIK3IP1 PIK3R3 PKP4 PLCG2 PLD2 PLEC PLEKHG1 PLEKHG2 PLPP6 PLSCR1 PLXNA2 PLXNA4 PMCH PNMA2 PNPO PNPT1 PODXL
POF1B POLA1 POLD3 POLR1A PPFIBP1 PPFIBP2 PPIL2 PPM1F PPM1H PPP1R16B PPP3CA PPP4R1 PRAG1 PRC1 PRCP PREX1 PRICKLE1 PRKAR1B PRKCE PRKCH PRKCSH PRKD3 PRKDC PRMT6 PRORP
PRR11 PRRC2A PRRC2B PRRG1 PRUNE2 PRXL2A PSIP1 PSMB9 PSMD5 PTCD3 PTGFRN PTGIS PTGS1 PTK2 PTK7 PTPN18 PTPRA PTPRB PTPRM PUM3 PWP2 PYCR3 QTMAN RAB28 RAB33B
RAB3D RABGAP1L RAD51D RAD54L RAI14 RALA RALB RALGAPA2 RALGDS RANBP6 RAP1GAP2 RAPGEF3 RAPGEF4 RAPGEF5 RASA3 RASAL2 RASGRP3 RASSF2 RASSF4 RASSF7 RBBP4 RBFOX2 RBM12 RBM5 RBMS2
RBMX RELL1 RFWD3 RFX5 RGS12 RGS3 RHOB RHOBTB1 RHOJ RHPN1 RIMKLB RIN2 RIOX2 RMP64 RNF144B RNF146 RNF166 RNF213 RNF34 RNF41 ROBO1 ROBO4 RPAIN RPL9 RPRD2
RPS4Y1 RPTOR RPUSD4 RRM1 RRM2 RRP36 RRS1 RSAD1 RSBN1L RSPRY1 RTF1 RTKN RTL10 RTL6 RUNX1T1 RWDD3 S100PBP S1PR1 SACS SBF2 SCAF11 SCAMP5 SCARA3 SCD SCLT1
SCN8A SCO1 SCRN1 SEC14L1 SEL1L3 SELENOP SEMA3G SEMA6C SERBP1 SF3B3 SFXN1 SGCE SGIP1 SH2B3 SH2D3C SH3BP2 SH3BP4 SH3D19 SH3PXD2B SH3RF3 SHANK3 SHB SHLD2 SHROOM4 SIN3A
SIPA1 SLC19A1 SLC20A1 SLC23A1 SLC24A1 SLC25A13 SLC25A2 SLC25A29 SLC2A3 SLC35E2B SLC35F2 SLC38A10 SLC38A5 SLC39A11 SLC40A1 SLC43A1 SLC6A4 SLC7A7 SLCO2A1 SLFN11 SLFN13 SLX4 SMAD1 SMAD3 SMAD6
SMAP2 SMARCA4 SMARCC1 SMC3 SMC6 SMG6 SMIM10L1 SMIM12 SMIM44 SMURF2 SNRK SNX1 SNX27 SNX33 SORBS2 SOX12 SOX13 SOX18 SOX4 SOX7 SPAAR SPECC1L SPG11 SPG7 SPICE1
SPINT1 SPNS2 SPRY1 SPTBN1 SPTBN5 SQLE SRBD1 SRD5A3 SRGAP2 SRPK1 SRSF2 SRSF8 SSH2 ST3GAL1 ST3GAL2 ST6GAL1 STAT1 STAU1 STEAP1B STIL STK32B STK38L STMN1 STRADA STRBP
STRIP1 STX17 SUFU SULF2 SUOX SUSD5 SVIL SYNCRIP SYNGAP1 SYNJ2 SYNPO TAB1 TACC1 TACSTD2 TAL1 TAMM41 TANC1 TANGO6 TANK TAOK2 TARS2 TBC1D1 TBC1D16 TBC1D2B TBC1D5
TBCK TBL1X TCEANC2 TCF12 TCF19 TCF7L1 TCF7L2 TCHP TCIM TDRD7 TEAD2 TECPR1 TECPR2 TEK TELO2 TEX2 TFDP2 TGFB2 TGFBR2 THADA THBD THBS1 THSD1 THSD4 THSD7A
TIA1 TICRR TIPE1 TJP1 TK2 TLR1 TLR4 TM4SF1 TM4SF18 TMCC1 TMCC3 TMEM140 TMEM203 TMEM204 TMEM44 TMPO TMTC2 TNFRSF1B TNFRSF21 TNFSF10 TNFSF18 TNFSF4 TNIK TNK2 TNS2
TNS3 TOMM40L TOP2A TOX TP53BP1 TP53I11 TP53RK TPGS1 TPX2 TRAK1 TRAM2 TRANK1 TRAPPC12 TRIB2 TRIM27 TRIM44 TRIM47 TRIM5 TRIM56 TRIM65 TRIM69 TRMT10C TRPV2 TSEN54 TSPAN14
TSPAN15 TSPAN18 TSPAN2 TSPAN5 TSPYL4 TTC23 TTC28 TTC7A TTI1 TTLL11 TTLL4 TUBA1A TUBB TUBGCP5 TUBGCP6 TXLNA TXNDC5 TXNRD2 UACA UAP1 UBE2E3 UBE2Q2 UBE2R2 UBE4B UBP1
UBTD1 UHRF1 UHRF2 UNC13B UNG URB1 URB2 USP4 USP48 USP54 USP9Y UVSSA VASH1 VAV2 VCAM1 VCL VEZT VILL VWA1 VWA8 VWF WASF2 WDR35 WDR48 WDR6
WDR70 WDR76 WEE1 WFS1 WNT9A WSB1 WSCD1 WWTR1 XPO7 XPR1 XRCC2 XRRA1 XXYLT1 XYLT2 YARS2 YEATS2 YLPM1 ZBED3 ZBED5 ZBTB4 ZDHHC14 ZFP1 ZFP90 ZFPM2 ZFY
ZIC1 ZIC4 ZKSCAN8 ZMYM3 ZMYND8 ZNF189 ZNF207 ZNF22 ZNF276 ZNF300 ZNF33B ZNF462 ZNF521 ZNF544 ZNF589 ZNF608 ZNF609 ZNF618 ZNF638 ZNF69 ZNF711 ZNF74 ZNF775 ZNF785 ZNF792
ZNF827 ZNF83 ZNF84 ZNRF1 ZWINT

Study: GSE77108
